# LJP006 HS578T 24H-JW-7-24-1-0.12

Organism: Homo sapiens
Source: Enrichr library LINCS L1000 Chem Pert
Set type: genes differentially expressed after treatment with a drug or compound
Resource: https://clue.io/

Up-regulated or higher (61):
CDH3, SELENOP, SYT1, LXN, TFAP2B, SERPINF1, CAMK2N1, SERPINB9, SPINT1, THBS1, RAB25, SH3YL1, TYROBP, FHL1, EMP1, PDP1, ADAMTS1, PDE9A, BMP4, CSTA, KIF5C, S100A8, PIK3CA, TSPAN6, CD9,
CASP2, SAT1, GNLY, PTPRO, KRT18, PYCARD, HOOK2, JUP, KRT8, LDB2, GPC4, KRAS, MAN1A1, HLA-DQA1, EIF5A, PRKCQ, CLDN7, HLA-DQB1, PSPH, CXADR, DKK1, CDC50B, NRGN, EIF2S3, SULF1,
IGFBP2, C3, KRT19, HNRNPL, PLCB1, DSP, SINHCAF, TACSTD2, SOCS2, CTBP2, CDC25B

Down-regulated or lower (19):
- EMP3 (epithelial membrane protein 3 (MAM blood group))
- ENO1 (enolase 1)
- GOLM1 (golgi membrane protein 1)
- PAICS (phosphoribosylaminoimidazole carboxylase and phosphoribosylaminoimidazolesuccinocarboxamide synthase)
- CHI3L2 (chitinase 3 like 2)
- RPL38 (ribosomal protein L38)
- GATM (glycine amidinotransferase)
- ATF5 (activating transcription factor 5)
- ANK2 (ankyrin 2)
- MARCKSL1 (MARCKS like 1)
- ITPRID2 (ITPR interacting domain containing 2)
- ID1 (inhibitor of DNA binding 1)
- GSTM3 (glutathione S-transferase mu 3)
- TNC (tenascin C)
- CALML5 (calmodulin like 5)
- HAT1 (histone acetyltransferase 1)
- BNIP3 (BCL2 interacting protein 3)
- TAGLN2 (transgelin 2)
- CD44 (CD44 molecule (IN blood group))
